Set: CRCGN012_HEPG2_24H:L08
Species: Homo sapiens
Database: Harmonizome dataset Carcinogenome Chemical Perturbation Carcinogenicity Signatures
Description: tryptophan 20.0 um perturbation at 24 h in HEPG2 (Carcinogenome)
Set type: small molecule perturbation
Association: gene-small molecule perturbation associations by differential expression of gene following small molecule perturbation
Measurement: gene expression by L1000 assay

Increased expression (18):
LCN2, GSTZ1, CIAO3, PLSCR1, DDX42, HERC6, P4HTM, EPHB2, DIPK1A, EPN2, E2F2, PPP2R5E, MYLK, KCNK1, CEBPZ, CSK, RRS1, CCDC85B

Decreased expression (18):
- FASTKD5 (FASTK mitochondrial RNA regulator 5)
- SLC7A5 (solute carrier family 7 member 5)
- NT5DC2 (5'-nucleotidase domain containing 2)
- IARS2 (isoleucyl-tRNA synthetase 2, mitochondrial)
- HACD3 (3-hydroxyacyl-CoA dehydratase 3)
- ZNF586 (zinc finger protein 586)
- GNAS (GNAS complex locus)
- TRIB3 (tribbles pseudokinase 3)
- SLC35F2 (solute carrier family 35 member F2)
- RPIA (ribose 5-phosphate isomerase A)
- OXA1L (OXA1L mitochondrial inner membrane insertase)
- ST6GALNAC2 (ST6 N-acetylgalactosaminide alpha-2,6-sialyltransferase 2)
- PDLIM1 (PDZ and LIM domain 1)
- FBXL12 (F-box and leucine rich repeat protein 12)
- GDF15 (growth differentiation factor 15)
- TCTN1 (tectonic family member 1)
- ZMIZ1 (zinc finger MIZ-type containing 1)
- HMBOX1 (homeobox containing 1)
